# CRCGN013_HEPG2_24H:F24

Organism: Homo sapiens
Source: Harmonizome dataset Carcinogenome Chemical Perturbation Carcinogenicity Signatures
Set type: small molecule perturbation
Association: gene-small molecule perturbation associations by differential expression of gene following small molecule perturbation
Measurement: gene expression by L1000 assay

2,4,6-trimethylaniline 0.63 um perturbation at 24 h in HEPG2 (Carcinogenome)

Increased expression (22):
- ADGRE5 (adhesion G protein-coupled receptor E5)
- BZW2 (basic leucine zipper and W2 domains 2)
- RRS1 (regulator of ribosome synthesis 1)
- RPP38 (ribonuclease P/MRP subunit p38)
- DHX29 (DExH-box helicase 29)
- DYRK3 (dual specificity tyrosine phosphorylation regulated kinase 3)
- FAIM (Fas apoptotic inhibitory molecule)
- E2F2 (E2F transcription factor 2)
- RAB11FIP1 (RAB11 family interacting protein 1)
- TMEM50A (transmembrane protein 50A)
- LCN2 (lipocalin 2)
- GSTZ1 (glutathione S-transferase zeta 1)
- PRDX4 (peroxiredoxin 4)
- MAPKAPK5 (MAPK activated protein kinase 5)
- EVL (Enah/Vasp-like)
- WASF3 (WASP family member 3)
- GARRE1 (granule associated Rac and RHOG effector 1)
- LRP10 (LDL receptor related protein 10)
- DCUN1D4 (defective in cullin neddylation 1 domain containing 4)
- IKBKE (inhibitor of nuclear factor kappa B kinase subunit epsilon)
- NEDD4 (NEDD4 E3 ubiquitin protein ligase)
- TIAM1 (TIAM Rac1 associated GEF 1)

Decreased expression (29):
- LDHD (lactate dehydrogenase D)
- TARBP1 (tRNA guanosine 2 -O-methyltransferase TARBP1)
- OXA1L (OXA1L mitochondrial inner membrane insertase)
- SLC35F2 (solute carrier family 35 member F2)
- COG2 (component of oligomeric golgi complex 2)
- UGDH (UDP-glucose 6-dehydrogenase)
- VAT1 (vesicle amine transport 1)
- NT5DC2 (5'-nucleotidase domain containing 2)
- TUBB6 (tubulin beta 6 class V)
- GNAS (GNAS complex locus)
- DNM1L (dynamin 1L)
- HMG20B (high mobility group 20B)
- ABL1 (ABL proto-oncogene 1, non-receptor tyrosine kinase)
- TXNDC9 (thioredoxin domain containing 9)
- EGF (epidermal growth factor)
- ALDH7A1 (aldehyde dehydrogenase 7 family member A1)
- ILK (integrin linked kinase)
- CCP110 (centriolar coiled-coil protein 110)
- MEOX2 (mesenchyme homeobox 2)
- SUOX (sulfite oxidase)
- KDM3A (lysine demethylase 3A)
- DNAJB6 (DnaJ heat shock protein family (Hsp40) member B6)
- SNX24 (sorting nexin 24)
- PTPN6 (protein tyrosine phosphatase non-receptor type 6)
- ITGB1BP1 (integrin subunit beta 1 binding protein 1)
- USP39 (ubiquitin specific peptidase 39)
- MGAT4A (alpha-1,3-mannosyl-glycoprotein 4-beta-N-acetylglucosaminyltransferase A)
- EPM2AIP1 (EPM2A interacting protein 1)
- THSD7A (thrombospondin type 1 domain containing 7A)
